# LJP007 A375 24H-everolimus-10

Organism: Homo sapiens
Source: Enrichr library LINCS L1000 Chem Pert
Set type: genes differentially expressed after treatment with a drug or compound
Resource: https://clue.io/

Up-regulated or higher (66):
- NR4A2 (nuclear receptor subfamily 4 group A member 2)
- MDK (midkine)
- SVIL (supervillin)
- ME2 (malic enzyme 2)
- SLC2A10 (solute carrier family 2 member 10)
- PHLDA1 (pleckstrin homology like domain family A member 1)
- TMEM230 (transmembrane protein 230)
- RHOBTB3 (Rho related BTB domain containing 3)
- TCEAL4 (transcription elongation factor A like 4)
- GLRX (glutaredoxin)
- BEX4 (brain expressed X-linked 4)
- ACADVL (acyl-CoA dehydrogenase very long chain)
- CAPN3 (calpain 3)
- CD55 (CD55 molecule (Cromer blood group))
- ACBD3 (acyl-CoA binding domain containing 3)
- PLCB1 (phospholipase C beta 1)
- NEB (nebulin)
- LYPD1 (LY6/PLAUR domain containing 1)
- DECR1 (2,4-dienoyl-CoA reductase 1)
- CES1 (carboxylesterase 1)
- ZDHHC11 (zDHHC palmitoyltransferase 11)
- GULP1 (GULP PTB domain containing engulfment adaptor 1)
- BEX1 (brain expressed X-linked 1)
- THBS2 (thrombospondin 2)
- VEGFC (vascular endothelial growth factor C)
- RBKS (ribokinase)
- IL1R1 (interleukin 1 receptor type 1)
- LXN (latexin)
- PRAF2 (PRA1 domain family member 2)
- CLEC11A (C-type lectin domain containing 11A)
- ALDOA (aldolase, fructose-bisphosphate A)
- AGA (aspartylglucosaminidase)
- ATP2A2 (ATPase sarcoplasmic/endoplasmic reticulum Ca2+ transporting 2)
- SCCPDH (saccharopine dehydrogenase (putative))
- RTN2 (reticulon 2)
- CAMK2N1 (calcium/calmodulin dependent protein kinase II inhibitor 1)
- CYBA (cytochrome b-245 alpha chain)
- CBLB (Cbl proto-oncogene B)
- SIL1 (SIL1 nucleotide exchange factor)
- TFAP2A (transcription factor AP-2 alpha)
- IER5 (immediate early response 5)
- STX1A (syntaxin 1A)
- PTX3 (pentraxin 3)
- WDTC1 (WD and tetratricopeptide repeats 1)
- EIF1AY (eukaryotic translation initiation factor 1A Y-linked)
- BHLHE41 (basic helix-loop-helix family member e41)
- TXNIP (thioredoxin interacting protein)
- ACTA2 (actin alpha 2, smooth muscle)
- FN1 (fibronectin 1)
- EMP1 (epithelial membrane protein 1)
- F13A1 (coagulation factor XIII A chain)
- CRABP2 (cellular retinoic acid binding protein 2)
- YBX3 (Y-box binding protein 3)
- EGR1 (early growth response 1)
- GSTA4 (glutathione S-transferase alpha 4)
- OBSL1 (obscurin like cytoskeletal adaptor 1)
- GATAD1 (GATA zinc finger domain containing 1)
- NPDC1 (neural proliferation, differentiation and control 1)
- PTPRO (protein tyrosine phosphatase receptor type O)
- ALDH3A2 (aldehyde dehydrogenase 3 family member A2)
- FXYD3 (FXYD domain containing ion transport regulator 3)
- ENPP4 (ectonucleotide pyrophosphatase/phosphodiesterase 4)
- MAFF (MAF bZIP transcription factor F)
- MAGED1 (MAGE family member D1)
- FOSL2 (FOS like 2, AP-1 transcription factor subunit)
- POLD4 (DNA polymerase delta 4, accessory subunit)

Down-regulated or lower (35):
ABCG2, ALDOC, ANXA3, ATG3, CDA, DMTF1, EPHA3, EZR, FERMT2, FOLR1, GRWD1, IFI30, KCTD12, LUC7L3, MAMLD1, MCUR1, PCK1, PGAM1, PIGB, PLBD1, PLOD2, PRKCA, RARRES1, RBMS1, RGS2,
RPS6KA1, RRAS2, S100A10, SCGB2A2, SLC35F2, STK17A, SYNCRIP, TFAP2B, TWF1, ZFP36L1
